Gene set: CPC013 VCAP 24H-BRD-K37340241-10.0
Species: Homo sapiens
Database: Enrichr library LINCS L1000 Chem Pert
Set type: genes differentially expressed after treatment with a drug or compound
Resource: https://clue.io/

Up-regulated or higher (88):
- ABCA5 (ATP binding cassette subfamily A member 5)
- ABCA6 (ATP binding cassette subfamily A member 6)
- ABCC3 (ATP binding cassette subfamily C member 3)
- ACSL5 (acyl-CoA synthetase long chain family member 5)
- ACTB (actin beta)
- ACTL8 (actin like 8)
- ADAM3A (ADAM metallopeptidase domain 3A (pseudogene))
- ADCY2 (adenylate cyclase 2)
- ADGRB3 (adhesion G protein-coupled receptor B3)
- ADPRH (ADP-ribosylarginine hydrolase)
- AKT1 (AKT serine/threonine kinase 1)
- AKT3 (AKT serine/threonine kinase 3)
- ALDH6A1 (aldehyde dehydrogenase 6 family member A1)
- AMZ2 (archaelysin family metallopeptidase 2)
- AP3S2 (adaptor related protein complex 3 subunit sigma 2)
- AP4E1 (adaptor related protein complex 4 subunit epsilon 1)
- APBB2 (amyloid beta precursor protein binding family B member 2)
- ASGR2 (asialoglycoprotein receptor 2)
- ASH1L (ASH1 like histone lysine methyltransferase)
- ATP6V0C (ATPase H+ transporting V0 subunit c)
- ATP9B (ATPase phospholipid transporting 9B)
- ATRX (ATRX chromatin remodeler)
- ATXN7L1 (ataxin 7 like 1)
- AZI2 (5-azacytidine induced 2)
- B3GALT1 (beta-1,3-galactosyltransferase 1)
- BABAM2 (BRISC and BRCA1 A complex member 2)
- BAHD1 (bromo adjacent homology domain containing 1)
- BCAT1 (branched chain amino acid transaminase 1)
- BLNK (B cell linker)
- BLOC1S1 (biogenesis of lysosomal organelles complex 1 subunit 1)
- BMP2K (BMP2 inducible kinase)
- BNC2 (basonuclin zinc finger protein 2)
- BNIP3L (BCL2 interacting protein 3 like)
- BRCA2 (BRCA2 DNA repair associated)
- BTC (betacellulin)
- C2orf72 (chromosome 2 open reading frame 72)
- C6orf62 (chromosome 6 open reading frame 62)
- CACTIN (cactin, spliceosome C complex subunit)
- CASKIN2 (CASK interacting protein 2)
- CCL5 (C-C motif chemokine ligand 5)
- CCNC (cyclin C)
- CCNF (cyclin F)
- CD84 (CD84 molecule)
- CDH2 (cadherin 2)
- CDKN2D (cyclin dependent kinase inhibitor 2D)
- CIB2 (calcium and integrin binding family member 2)
- CRB1 (crumbs cell polarity complex component 1)
- CSNK1G1 (casein kinase 1 gamma 1)
- CYB5R4 (cytochrome b5 reductase 4)
- CYP1A1 (cytochrome P450 family 1 subfamily A member 1)
- DFFB (DNA fragmentation factor subunit beta)
- DLK2 (delta like non-canonical Notch ligand 2)
- DNAJC9 (DnaJ heat shock protein family (Hsp40) member C9)
- DOT1L (DOT1 like histone lysine methyltransferase)
- ESRRA (estrogen related receptor alpha)
- ETHE1 (ETHE1 persulfide dioxygenase)
- EVA1B (eva-1 homolog B)
- FANCI (FA complementation group I)
- FN3K (fructosamine 3 kinase)
- FOXG1 (forkhead box G1)
- GABRA4 (gamma-aminobutyric acid type A receptor subunit alpha4)
- GAPDH (glyceraldehyde-3-phosphate dehydrogenase)
- GHRHR (growth hormone releasing hormone receptor)
- GNAQ (G protein subunit alpha q)
- GPR135 (G protein-coupled receptor 135)
- GYS1 (glycogen synthase 1)
- HADHB (hydroxyacyl-CoA dehydrogenase trifunctional multienzyme complex subunit beta)
- HECA (HECA ribonucleoprotein granule regulator)
- HESX1 (HESX homeobox 1)
- HGF (hepatocyte growth factor)
- IKBKB (inhibitor of nuclear factor kappa B kinase subunit beta)
- INPP4B (inositol polyphosphate-4-phosphatase type II B)
- KYAT3 (kynurenine aminotransferase 3)
- MAN2B1 (mannosidase alpha class 2B member 1)
- MLLT11 (MLLT11 transcription factor 7 cofactor)
- NMT1 (N-myristoyltransferase 1)
- PLS1 (plastin 1)
- PRKACA (protein kinase cAMP-activated catalytic subunit alpha)
- RAB27A (RAB27A, member RAS oncogene family)
- RBM48 (RNA binding motif protein 48)
- RETREG2 (reticulophagy regulator family member 2)
- RFX5 (regulatory factor X5)
- SCP2 (sterol carrier protein 2)
- SDHB (succinate dehydrogenase complex iron sulfur subunit B)
- TMEM267 (transmembrane protein 267)
- TP53 (tumor protein p53)
- USP14 (ubiquitin specific peptidase 14)
- USP22 (ubiquitin specific peptidase 22)

Down-regulated or lower (127):
- TAF6 (TATA-box binding protein associated factor 6)
- ARHGEF18 (Rho/Rac guanine nucleotide exchange factor 18)
- CAD (carbamoyl-phosphate synthetase 2, aspartate transcarbamylase, and dihydroorotase)
- RFC2 (replication factor C subunit 2)
- ID4 (inhibitor of DNA binding 4)
- ADIPOR2 (adiponectin receptor 2)
- ASAP2 (ArfGAP with SH3 domain, ankyrin repeat and PH domain 2)
- COCH (cochlin)
- BRD3OS (BRD3 opposite strand)
- PCNA (proliferating cell nuclear antigen)
- ACLY (ATP citrate lyase)
- SOX11 (SRY-box transcription factor 11)
- KRT16 (keratin 16)
- XK (X-linked Kx blood group antigen, Kell and VPS13A binding protein)
- PPFIBP2 (PPFIB scaffold protein 2)
- PCMT1 (protein-L-isoaspartate (D-aspartate) O-methyltransferase)
- NCR3 (natural cytotoxicity triggering receptor 3)
- NPHS1 (NPHS1 adhesion molecule, nephrin)
- ITPR1 (inositol 1,4,5-trisphosphate receptor type 1)
- NBR1 (NBR1 autophagy cargo receptor)
- NOX4 (NADPH oxidase 4)
- NPTN (neuroplastin)
- KCNA3 (potassium voltage-gated channel subfamily A member 3)
- COPZ1 (coat protein complex I subunit zeta 1)
- IQCH (IQ motif containing H)
- ST8SIA2 (ST8 alpha-N-acetyl-neuraminide alpha-2,8-sialyltransferase 2)
- INPP5D (inositol polyphosphate-5-phosphatase D)
- DTNA (dystrobrevin alpha)
- PTGES (prostaglandin E synthase)
- BCAR3 (BCAR3 adaptor protein, NSP family member)
- TCF12 (transcription factor 12)
- HAVCR1 (hepatitis A virus cellular receptor 1)
- UBR7 (ubiquitin protein ligase E3 component n-recognin 7)
- KLK13 (kallikrein related peptidase 13)
- REEP4 (receptor accessory protein 4)
- RELB (RELB proto-oncogene, NF-kB subunit)
- PLPP1 (phospholipid phosphatase 1)
- IER3IP1 (immediate early response 3 interacting protein 1)
- TEAD3 (TEA domain transcription factor 3)
- CTDP1 (CTD phosphatase 1)
- COL4A3 (collagen type IV alpha 3 chain)
- LPCAT4 (lysophosphatidylcholine acyltransferase 4)
- ID3 (inhibitor of DNA binding 3)
- SLC29A1 (solute carrier family 29 member 1 (Augustine blood group))
- L1TD1 (LINE1 type transposase domain containing 1)
- PDPK1 (3-phosphoinositide dependent protein kinase 1)
- ZNF492 (zinc finger protein 492)
- IL22RA1 (interleukin 22 receptor subunit alpha 1)
- DCAF11 (DDB1 and CUL4 associated factor 11)
- NPEPL1 (aminopeptidase like 1)
- NTRK2 (neurotrophic receptor tyrosine kinase 2)
- KIAA0509
- MAP2K2 (mitogen-activated protein kinase kinase 2)
- KLHL20 (kelch like family member 20)
- LAPTM5 (lysosomal protein transmembrane 5)
- TAF4 (TATA-box binding protein associated factor 4)
- DLEC1 (DLEC1 cilia and flagella associated protein)
- KRT19P2 (keratin 19 pseudogene 2)
- RREB1 (ras responsive element binding protein 1)
- HSPG2 (heparan sulfate proteoglycan 2)
- PPP1R14B (protein phosphatase 1 regulatory inhibitor subunit 14B)
- TM6SF1 (transmembrane 6 superfamily member 1)
- KAT8 (lysine acetyltransferase 8)
- ARSD (arylsulfatase D)
- CCNE2 (cyclin E2)
- LILRB3 (leukocyte immunoglobulin like receptor B3)
- CRTAP (cartilage associated protein)
- TBX10 (T-box transcription factor 10)
- VEGFA (vascular endothelial growth factor A)
- ADRA2A (adrenoceptor alpha 2A)
- NOX1 (NADPH oxidase 1)
- IBTK (inhibitor of Bruton tyrosine kinase)
- TCP10L (t-complex 10 like)
- PRAMEF12 (PRAME family member 12)
- HTR5A (5-hydroxytryptamine receptor 5A)
- WFDC8 (WAP four-disulfide core domain 8)
- ANKRD12 (ankyrin repeat domain 12)
- ATF1 (activating transcription factor 1)
- PRAMEF11 (PRAME family member 11)
- PPAN (peter pan homolog)
- CEP72 (centrosomal protein 72)
- BNIP3 (BCL2 interacting protein 3)
- PRKCI (protein kinase C iota)
- TAX1BP1 (Tax1 binding protein 1)
- SERPINB13 (serpin family B member 13)
- SLC19A4P (solute carrier family 19 member 4, pseudogene)
- FAM234B (family with sequence similarity 234 member B)
- EYA2 (EYA transcriptional coactivator and phosphatase 2)
- IMPDH1 (inosine monophosphate dehydrogenase 1)
- ARHGAP19 (Rho GTPase activating protein 19)
- KDM4A (lysine demethylase 4A)
- ALOX5AP (arachidonate 5-lipoxygenase activating protein)
- TGFBR2 (transforming growth factor beta receptor 2)
- HBB (hemoglobin subunit beta)
- INHBE (inhibin subunit beta E)
- TBC1D1 (TBC1 domain family member 1)
- TM4SF1 (transmembrane 4 L six family member 1)
- CXCR4 (C-X-C motif chemokine receptor 4)
- NFATC4 (nuclear factor of activated T cells 4)
- RPA1 (replication protein A1)
- IQGAP1 (IQ motif containing GTPase activating protein 1)
- PKLR (pyruvate kinase L/R)
- TGM2 (transglutaminase 2)
- CALU (calumenin)
- L1CAM (L1 cell adhesion molecule)
- PPIA (peptidylprolyl isomerase A)
- KLHL9 (kelch like family member 9)
- NRG1 (neuregulin 1)
- GABPB1 (GA binding protein transcription factor subunit beta 1)
- NCK1 (NCK adaptor protein 1)
- PATJ (PATJ crumbs cell polarity complex component)
- CTAG2 (cancer/testis antigen 2)
- IGFALS (insulin like growth factor binding protein acid labile subunit)
- B4GALT7 (beta-1,4-galactosyltransferase 7)
- NUP88 (nucleoporin 88)
- ITCH (itchy E3 ubiquitin protein ligase)
- ENDOU (endonuclease, poly(U) specific)
- PGAM1 (phosphoglycerate mutase 1)
- CLCNKB (chloride voltage-gated channel Kb)
- MYO10 (myosin X)
- IFNA14 (interferon alpha 14)
- IL12A (interleukin 12A)
- NPAS2 (neuronal PAS domain protein 2)
- LIN7A (lin-7 cell polarity scaffold A)
- IQSEC3 (IQ motif and Sec7 domain ArfGEF 3)
- MEIS3P1 (Meis homeobox 3 pseudogene 1)
- PRDM5 (PR/SET domain 5)
